LJP009 A375 24H-JWE-035-0.37
Homo sapiens, Enrichr library LINCS L1000 Chem Pert

Set type: genes differentially expressed after treatment with a drug or compound
Resource: https://clue.io/

Up-regulated or higher (29):
ANPEP RGCC FLRT3 PHYH OXA1L EFNB2 MYOF SORL1 SERPINA1 CHST15 TM9SF3 ID1 SCGB2A1 SCNN1A STK26 ENDOD1 MUC16 AKR1C3 LY75 ABAT SULF1 ASRGL1 SLC30A1 SPON1 BPHL
SLC26A2 TUBB2A CLIC5 THBS1

Down-regulated or lower (45):
C1R, CCND2, CD69, CEP170, CLPX, COL14A1, CRCT1, CRELD2, CSTA, CXCL13, CXCL14, CXCL6, DPT, EFEMP1, EFS, EPHA3, FABP5, FABP7, FKBP11, FST, GUSBP3, H2BC8, HOPX, IFI16, IFITM1,
IGF1, KLF9, LSM5, MAOA, NOL3, PKP1, PLA2G2A, PLTP, PRKACB, REG1A, REG1B, RGS5, SERPINB2, SERPINF1, SPINK5, SPRR1A, SPRR3, TEX10, TFPI2, TNFRSF11B
